Organism: Homo sapiens
Source: Harmonizome dataset Carcinogenome Chemical Perturbation Carcinogenicity Signatures
Set type: small molecule perturbation
Association: gene-small molecule perturbation associations by differential expression of gene following small molecule perturbation
Measurement: gene expression by L1000 assay

Increased expression (45):
- UBQLN2 (ubiquilin 2)
- CHMP6 (charged multivesicular body protein 6)
- TIAM1 (TIAM Rac1 associated GEF 1)
- ABCC5 (ATP binding cassette subfamily C member 5)
- P4HTM (prolyl 4-hydroxylase, transmembrane)
- RPP38 (ribonuclease P/MRP subunit p38)
- PRKCD (protein kinase C delta)
- INPP4B (inositol polyphosphate-4-phosphatase type II B)
- GPER1 (G protein-coupled estrogen receptor 1)
- NOTCH1 (notch receptor 1)
- BZW2 (basic leucine zipper and W2 domains 2)
- KCNK1 (potassium two pore domain channel subfamily K member 1)
- SKIC2 (SKI2 subunit of superkiller complex)
- RRS1 (regulator of ribosome synthesis 1)
- KIF5C (kinesin family member 5C)
- HOXA10 (homeobox A10)
- SKIC8 (SKI8 subunit of superkiller complex)
- LYN (LYN proto-oncogene, Src family tyrosine kinase)
- EDEM1 (ER degradation enhancing alpha-mannosidase like protein 1)
- GPATCH8 (G-patch domain containing 8)
- MAP7 (microtubule associated protein 7)
- GSTZ1 (glutathione S-transferase zeta 1)
- CTSZ (cathepsin Z)
- DNAJB2 (DnaJ heat shock protein family (Hsp40) member B2)
- CEP57 (centrosomal protein 57)
- PLOD3 (procollagen-lysine,2-oxoglutarate 5-dioxygenase 3)
- DNMT3B (DNA methyltransferase 3 beta)
- EVL (Enah/Vasp-like)
- SGPP1 (sphingosine-1-phosphate phosphatase 1)
- GPR143 (G protein-coupled receptor 143)
- SLC27A3 (solute carrier family 27 member 3)
- ABCA5 (ATP binding cassette subfamily A member 5)
- SLC35B1 (solute carrier family 35 member B1)
- ATP6V1H (ATPase H+ transporting V1 subunit H)
- TAF15 (TATA-box binding protein associated factor 15)
- MAGEH1 (MAGE family member H1)
- GTPBP6 (GTP binding protein 6)
- STX18 (syntaxin 18)
- GARS1 (glycyl-tRNA synthetase 1)
- RXYLT1 (ribitol xylosyltransferase 1)
- G6PC3 (glucose-6-phosphatase catalytic subunit 3)
- NDFIP1 (Nedd4 family interacting protein 1)
- SPINT2 (serine peptidase inhibitor, Kunitz type 2)
- EEIG1 (estrogen-induced osteoclastogenesis regulator 1)
- TMPRSS11E (transmembrane serine protease 11E)

Decreased expression (46):
- PCNA (proliferating cell nuclear antigen)
- CASP7 (caspase 7)
- ADI1 (acireductone dioxygenase 1)
- DNTTIP2 (deoxynucleotidyltransferase terminal interacting protein 2)
- UBE3C (ubiquitin protein ligase E3C)
- HSD17B11 (hydroxysteroid 17-beta dehydrogenase 11)
- OXA1L (OXA1L mitochondrial inner membrane insertase)
- SCAND1 (SCAN domain containing 1)
- ZDHHC6 (zDHHC palmitoyltransferase 6)
- DNAJA3 (DnaJ heat shock protein family (Hsp40) member A3)
- HMGCS1 (3-hydroxy-3-methylglutaryl-CoA synthase 1)
- TLR4 (toll like receptor 4)
- YME1L1 (YME1 like 1 ATPase)
- FGFR4 (fibroblast growth factor receptor 4)
- CD58 (CD58 molecule)
- TRIB3 (tribbles pseudokinase 3)
- EGF (epidermal growth factor)
- PXMP4 (peroxisomal membrane protein 4)
- FAM204A (family with sequence similarity 204 member A)
- CCNB1 (cyclin B1)
- DERA (deoxyribose-phosphate aldolase)
- IDH3B (isocitrate dehydrogenase (NAD(+)) 3 non-catalytic subunit beta)
- SERPINB7 (serpin family B member 7)
- CRNKL1 (crooked neck pre-mRNA splicing factor 1)
- CYBRD1 (cytochrome b reductase 1)
- BNIP3L (BCL2 interacting protein 3 like)
- NECAB3 (N-terminal EF-hand calcium binding protein 3)
- ADGRB2 (adhesion G protein-coupled receptor B2)
- ENC1 (ectodermal-neural cortex 1)
- CDC73 (cell division cycle 73)
- MOB1A (MOB kinase activator 1A)
- AURKB (aurora kinase B)
- NHLRC2 (NHL repeat containing 2)
- MEST (mesoderm specific transcript)
- CENPB (centromere protein B)
- BDNF (brain derived neurotrophic factor)
- MACF1 (microtubule actin crosslinking factor 1)
- DPF3 (double PHD fingers 3)
- RYR2 (ryanodine receptor 2)
- KIAA0319 (KIAA0319)
- RSF1 (remodeling and spacing factor 1)
- APMAP (adipocyte plasma membrane associated protein)
- ACSM1 (acyl-CoA synthetase medium chain family member 1)
- SNRPB (small nuclear ribonucleoprotein polypeptides B and B1)
- FILIP1L (filamin A interacting protein 1 like)
- APOL3 (apolipoprotein L3)

Set: CRCGN014_HEPG2_3H:K10
isopropyl-n-(3-chloro?phenyl)carbamate 39.6 um perturbation at 3 h in HEPG2 (Carcinogenome)
